Gene set: LJP006 MDAMB231 3H-canertinib-10
Species: Homo sapiens
Database: Enrichr library LINCS L1000 Chem Pert
Set type: genes differentially expressed after treatment with a drug or compound
Resource: https://clue.io/

Up-regulated or higher (51):
DNAJB1, BCAT1, HERPUD1, PEG3, RPS11, NEAT1, PRKCH, RGS1, RSRP1, GREM1, NT5E, GOLGA8A, GABARAPL1, DAPK1, CD55, SESN1, PAPSS2, HSPA6, IFI27, CHL1, GCH1, AKR1B10, HMOX1, RGS2, SCG5,
INSIG1, NFIB, PAN2, S100P, FNBP1, TSC22D3, HSPA1A, SDC2, DDIT4, LONP2, NFIL3, PTGS2, CEMIP, ICAM2, IER5, DUSP1, CD200, CDKN1A, SCD, ITM2A, MFAP5, ABHD4, TNFAIP2, AKAP13, MAMLD1,
CPS1

Down-regulated or lower (62):
- ACP3 (acid phosphatase 3)
- ADRB2 (adrenoceptor beta 2)
- ANP32A (acidic nuclear phosphoprotein 32 family member A)
- BMP4 (bone morphogenetic protein 4)
- CCNE2 (cyclin E2)
- CD24 (CD24 molecule)
- CDC25A (cell division cycle 25A)
- CDC42 (cell division cycle 42)
- CKAP4 (cytoskeleton associated protein 4)
- COL4A5 (collagen type IV alpha 5 chain)
- CPA3 (carboxypeptidase A3)
- DEGS1 (delta 4-desaturase, sphingolipid 1)
- EDN1 (endothelin 1)
- ENC1 (ectodermal-neural cortex 1)
- ENPP2 (ectonucleotide pyrophosphatase/phosphodiesterase 2)
- EPHA3 (EPH receptor A3)
- F3 (coagulation factor III, tissue factor)
- FBN2 (fibrillin 2)
- FGFR3 (fibroblast growth factor receptor 3)
- FOSL1 (FOS like 1, AP-1 transcription factor subunit)
- GUCY1A1 (guanylate cyclase 1 soluble subunit alpha 1)
- HACD3 (3-hydroxyacyl-CoA dehydratase 3)
- HES1 (hes family bHLH transcription factor 1)
- HGF (hepatocyte growth factor)
- HOXA10 (homeobox A10)
- HOXB2 (homeobox B2)
- JAG1 (jagged canonical Notch ligand 1)
- LTF (lactotransferrin)
- LUM (lumican)
- MAP7 (microtubule associated protein 7)
- MARCKS (myristoylated alanine rich protein kinase C substrate)
- MPO (myeloperoxidase)
- MS4A3 (membrane spanning 4-domains A3)
- MSMB (microseminoprotein beta)
- MYC (MYC proto-oncogene, bHLH transcription factor)
- NAV3 (neuron navigator 3)
- NDNF (neuron derived neurotrophic factor)
- NKX3-1 (NK3 homeobox 1)
- NR2F1 (nuclear receptor subfamily 2 group F member 1)
- NT5DC2 (5'-nucleotidase domain containing 2)
- PHLDA2 (pleckstrin homology like domain family A member 2)
- PLAT (plasminogen activator, tissue type)
- PLAU (plasminogen activator, urokinase)
- PTPRZ1 (protein tyrosine phosphatase receptor type Z1)
- RAB38 (RAB38, member RAS oncogene family)
- S100A8 (S100 calcium binding protein A8)
- SCGB1A1 (secretoglobin family 1A member 1)
- SOX9 (SRY-box transcription factor 9)
- SPINK1 (serine peptidase inhibitor Kazal type 1)
- SPP1 (secreted phosphoprotein 1)
- SRSF6 (serine and arginine rich splicing factor 6)
- STEAP1 (STEAP family member 1)
- SUPV3L1 (Suv3 like RNA helicase)
- TACSTD2 (tumor associated calcium signal transducer 2)
- TBX2 (T-box transcription factor 2)
- THBS1 (thrombospondin 1)
- TIPARP (TCDD inducible poly(ADP-ribose) polymerase)
- TSPAN1 (tetraspanin 1)
- TUBB2A (tubulin beta 2A class IIa)
- WASHC4 (WASH complex subunit 4)
- WLS (Wnt ligand secretion mediator)
- WNT5A (Wnt family member 5A)
